Abiraterone1
Homo sapiens, Harmonizome dataset DeepCoverMOA Drug Mechanisms of Action

Link: https://pubchem.ncbi.nlm.nih.gov/compound/9821849
Set type: drug perturbation
Association: gene-small molecule associations by differential expression of gene following small molecule perturbation
Measurement: protein expression by mass spectrometry

High expression (100):
- AZGP1 (alpha-2-glycoprotein 1, zinc-binding)
- PIP (prolactin induced protein)
- GET1 (guided entry of tail-anchored proteins factor 1)
- TMEM63A (transmembrane protein 63A)
- B3GAT3 (beta-1,3-glucuronyltransferase 3)
- DERL1 (derlin 1)
- PHLDB3 (pleckstrin homology like domain family B member 3)
- CACNA2D2 (calcium voltage-gated channel auxiliary subunit alpha2delta 2)
- PEX7 (peroxisomal biogenesis factor 7)
- INO80E (INO80 complex subunit E)
- TTLL4 (tubulin tyrosine ligase like 4)
- GPN3 (GPN-loop GTPase 3)
- MED29 (mediator complex subunit 29)
- EME1 (essential meiotic structure-specific endonuclease 1)
- GMIP (GEM interacting protein)
- TINF2 (TERF1 interacting nuclear factor 2)
- TAF10 (TATA-box binding protein associated factor 10)
- GCH1 (GTP cyclohydrolase 1)
- DSE (dermatan sulfate epimerase)
- ALAS1 (5'-aminolevulinate synthase 1)
- SUPT4H1 (SPT4 homolog, DSIF elongation factor subunit)
- OSBP2 (oxysterol binding protein 2)
- ST3GAL4 (ST3 beta-galactoside alpha-2,3-sialyltransferase 4)
- ZNF587 (zinc finger protein 587)
- SEPHS2 (selenophosphate synthetase 2)
- TRIP12 (thyroid hormone receptor interactor 12)
- CTDNEP1 (CTD nuclear envelope phosphatase 1)
- ZNF691 (zinc finger protein 691)
- PPP1R15B (protein phosphatase 1 regulatory subunit 15B)
- KIFC3 (kinesin family member C3)
- DDX60 (DExD/H-box helicase 60)
- ACOT13 (acyl-CoA thioesterase 13)
- RAPGEF2 (Rap guanine nucleotide exchange factor 2)
- ABHD15 (abhydrolase domain containing 15)
- TSPAN5 (tetraspanin 5)
- RPP21 (ribonuclease P subunit p21)
- MNX1 (motor neuron and pancreas homeobox 1)
- DUSP4 (dual specificity phosphatase 4)
- P3H2 (prolyl 3-hydroxylase 2)
- ENO1 (enolase 1)
- CD55 (CD55 molecule (Cromer blood group))
- HMGN3 (high mobility group nucleosomal binding domain 3)
- ZNF624 (zinc finger protein 624)
- ALG2 (ALG2 alpha-1,3/1,6-mannosyltransferase)
- GPALPP1 (GPALPP motifs containing 1)
- FHL2 (four and a half LIM domains 2)
- NMRAL1 (NmrA like redox sensor 1)
- EPHA1 (EPH receptor A1)
- GLI2 (GLI family zinc finger 2)
- BLZF1 (basic leucine zipper nuclear factor 1)
- RPS26P11 (ribosomal protein S26 pseudogene 11)
- ZNF28 (zinc finger protein 28)
- VGLL4 (vestigial like family member 4)
- SLC31A1 (solute carrier family 31 member 1)
- DUSP5 (dual specificity phosphatase 5)
- MT2A (metallothionein 2A)
- AGPAT4 (1-acylglycerol-3-phosphate O-acyltransferase 4)
- SEMA7A (semaphorin 7A (JohnMiltonHagen blood group))
- C2CD3 (C2 domain containing 3 centriole elongation regulator)
- RPS27A (ribosomal protein S27a)
- IFNGR1 (interferon gamma receptor 1)
- CDC42SE2 (CDC42 small effector 2)
- FTL (ferritin light chain)
- USP42 (ubiquitin specific peptidase 42)
- FOSL1 (FOS like 1, AP-1 transcription factor subunit)
- TRMT10A (tRNA methyltransferase 10A)
- NT5E (5'-nucleotidase ecto)
- CRPPA (CDP-L-ribitol pyrophosphorylase A)
- RASSF7 (Ras association domain family member 7)
- SLC6A8 (solute carrier family 6 member 8)
- TNKS2 (tankyrase 2)
- VMP1 (vacuole membrane protein 1)
- F3 (coagulation factor III, tissue factor)
- BAHD1 (bromo adjacent homology domain containing 1)
- CNN2 (calponin 2)
- TNFSF9 (TNF superfamily member 9)
- ERH (ERH mRNA splicing and mitosis factor)
- CLOCK (clock circadian regulator)
- FOXC1 (forkhead box C1)
- BAZ2B (bromodomain adjacent to zinc finger domain 2B)
- USP53 (ubiquitin specific peptidase 53)
- ANKRD40 (ankyrin repeat domain 40)
- LZTFL1 (leucine zipper transcription factor like 1)
- GATC (glutamyl-tRNA amidotransferase subunit C)
- FAN1 (FANCD2 and FANCI associated nuclease 1)
- GLRX (glutaredoxin)
- MAP3K6 (mitogen-activated protein kinase kinase kinase 6)
- KIAA0232 (KIAA0232)
- ENTPD2 (ectonucleoside triphosphate diphosphohydrolase 2)
- ITGA6 (integrin subunit alpha 6)
- MPV17L2 (MPV17 mitochondrial inner membrane protein like 2)
- ELOF1 (elongation factor 1)
- VRK1 (VRK serine/threonine kinase 1)
- TUFT1 (tuftelin 1)
- MRPL50 (mitochondrial ribosomal protein L50)
- CHCHD2P9 (coiled-coil-helix-coiled-coil-helix domain containing 2 pseudogene 9)
- HHEX (hematopoietically expressed homeobox)
- FIZ1 (FLT3 interacting zinc finger 1)
- TACSTD2 (tumor associated calcium signal transducer 2)
- ZFP91 (ZFP91 zinc finger protein, atypical E3 ubiquitin ligase)

Low expression (99):
JAK3, ADCY10, CEP128, FDFT1, FERRY3, HSD17B7, PCSK9, MNT, TIGD2, RBBP8, HMGCR, CHCHD4, UCHL5, SCD, SQLE, HMGCS1, NUDT12, PCLAF, CCDC85B, KMT2B, GLT8D1, LDLR, TMEM179B, ZNF551, SC5D,
ALDOC, CETN1, SERF2, IDI1, NEMP1, PRKRIP1, FAM3C, CCS, TMEM177, PFKFB4, LZTR1, NPHP3, DAAM1, KLHL15, RNF223, ADCY5, ELK3, RCE1, ZBED8, YAE1, FBN3, UGCG, POTEE, CYB561, MSMO1,
MBLAC2, NDUFB7, TMEM208, ANGPTL4, ARHGAP45, ANK2, CBX3, GJB3, TCTN3, IGBP1, FGFBP1, PACC1, DHCR7, FADS1, MAST4, SLC39A11, TIPIN, LPCAT3, ZNF407, CPD, YBX3, ATE1, BCORL1, IER5L, DENND5A,
KDM4B, ZNF444, LTO1, TLE5, ZNF264, FDPS, CRELD2, PLEKHA2, RPP25, EFCAB14, B9D1, TYMP, RPS18, TAF1D, ZNF496, CSNK1G1, ZNF410, BHLHA15, LAMA5, STARD7, FABP5, PLOD2, VIM, LAMA3
